Organism: Homo sapiens
Source: Enrichr library HDSigDB Human 2021
Set type: gene signatures collected for Huntington's disease research
Resource: https://www.hdinhd.org/

Genes (191):
ACAT2, ACLY, ALDOC, ALG10, ALG10B, ALYREF, ATP8B3, BRD8, BRPF1, BST2, BUD13, CCDC163, CCDC9, CCNF, CDC20, CDCA2, CDCA5, CDCA8, CDH23, CDK11A, CDK11B, CDT1, CEP152, CEP85, CLK3,
CNOT12, COL9A1, CPNE1, CTNNBL1, CXXC1, CYB561D1, CYB561D2, CYTH2, DAXX, DDX11, DDX11L8, DDX12P, DDX39A, DHCR24, DHPS, DMAC2, DPH2, DTL, ELK1, ESS2, EXOSC5, FAM162B, FDFT1, FDPS, FHIP1B,
FKBP4, FOXRED1, FRMD4B, GPS2, GUCD1, H1-0, H1-2, H1-3, H2AC18, H2AC19, H2AC4, H2AC8, H2AJ, H2BC10, H2BC18, H2BC21, H2BC4, H2BC5, H2BC6, H2BC7, H2BC8, H3C13, H3C14, H3C15, H3C2,
H4C1, H4C11, H4C12, H4C13, H4C14, H4C15, H4C16, H4C2, H4C3, H4C4, H4C5, H4C6, H4C8, H4C9, HABP4, HDGFL2, HINFP, HJURP, HLA-DMA, HLA-DMB, HMGCS1, HMX1, HNRNPL, HSPA2, IMPDH2,
IQGAP3, KCNAB3, KHDRBS3, KIF22, KIF23, KIF2C, KLC4, KLF2, KMT5A, MCM2, MCM5, MCM7, MDC1, MEN1, MOS, MT1X, MT2A, MVK, MYO19, NCAPD3, NEK2, NOL6, NOP9, NR4A2, ODF2,
ORC6, PAF1, PARD6A, PCDHA11, PCDHB16, PCSK9, PELP1, PER1, PES1, PLA2G3, PPAN, PPAN-P2RY11, PRC1, PRPF3, PSMC3IP, PSMD3, RAB33A, RACGAP1, RBM27, RCN3, RNASEH2A, RNF113A, RPL8, RTN4RL2, RUMY1,
RUMY2, RUMY3, RUMY4, SACK1D, SART1, SEC24C, SEMA7A, SF3A1, SF3A2, SF3B2, SLC17A7, SMTN, SPINT1, SPSB3, SQLE, STIP1, STK17B, STX4, SUV39H1, TACC3, TAF5, TEF, THOP1, TICRR, TOMM40,
TOPBP1, TPX2, TRIM28, TRMT1, TTI2, TULP3, TUT1, UBE2C, UBE2S, ULBP1, ULBP2, ULBP3, WDR62, WDR74, WNT5B, ZNF467

Set: Genes Up-Regulated In HD Vs Control iPSCs After 100 D Of Differentiation GSE109534
Study: GSE109534
